# PLK2 knockdown 96h MCF7

Organism: Homo sapiens
Source: Enrichr library L1000 Kinase and GPCR Perturbations
Set type: genes differentially expressed after knockdown, knockout, mutation or overexpression of the named gene
Resource: https://clue.io/

Up-regulated or higher (300):
ATP2B3 SLC4A10 ZNF771 DDX28 TRPC5 HOXD12 RPL3 B9D2 FEM1B OPRL1 NOP14-AS1 RNF8 MLLT10 ELAC1 GPR25 FGF18 DGCR5 ELL PI4K2A MS4A2 PIAS1 GSG1 CACNA1B NPPC CYP2R1
MOS TREH ZNF8 TAS2R4 F10 HNRNPA1 RPS28 RPL11 FZD5 DOK3 JMJD6 ITGB1 KCNAB3 MEGF8 ACVR1B MLN ARMC8 CROCC FPR1 S100G ACOXL NTN1 PPY2P OGFOD2 RNF126
JPH3 FOXD2 S100A3 FASTK OR1F2P CEP104 PSEN2 TBR1 NEUROD4 ZNF132 KCMF1 MRPS18C TRPC7 CDK12 NPBWR2 DRD4 HTN3 LOC100129648 S100A13 NR2F6 IRGC FOXD3 HTR7P1 DSTYK FOXL1
PCSK7 CACNA1G SMG7-AS1 GAS8-AS1 ETV2 INPP4A ADAMTS12 SMR3A DNASE2B PDE11A TLX1 MUSK GRIN2D NOS2 HSPA1L GRIN1 JAK3 KDM4D HCRT SMG9 AANAT RPL12 FAU H4C2 VDAC1
SLC25A6 SLC35D1 SLC3A2 TNP2 SAA3P RBMXL2 KIAA1661 KRTAP5-9 CCDC93 KCNJ9 SCN8A COLQ LOC100287387 ZNF227 DNAAF8 NRF1 ST7L SCRT1 RPL36AL POP7 PYGO1 DISC1 GPATCH1 BRMS1 PAPPA2
OGFR TNP1 MYEF2 SLC13A2 GRSF1 ESRRA POLR2A ADGRG3 FOXB1 DRD3 EPM2A FBXO24 RBM34 OR2J2 SHH ZC3H3 MAGEC3 NR5A1 LDHA AFG2B PLEKHH3 OMP NEUROG3 LRIT1 MED16
TMEM70 EEF2 TSPAN2 KIAA0408 OR10H2 SIRT4 ZNF335 LILRA1 COL4A6 KIAA0586 OTUD7B TMEM59L UPF1 RB1CC1 STK11 HS3ST3B1 SLC35A1 ZNF696 GLRA1 SARDH SLC9A1 RNF139 TULP1 MKRN2 PHKG2
LAMC3 MEAK7 TMEM115 FCGR1A SMAD6 LAP3 CACNA1C OR10C1 SMAD9 FLT3LG TSSK2 GPR50 S1PR2 PLSCR2 FZD8 SLC22A11 MLL4 VRK3 TTC4 ATP9B RHEB CNOT4 GPR173 TOP3A CCDC57
THAP3 PLA2R1 ATP6V1D ZNF780B CRISP2 ARHGEF4 ANKMY1 PER2 RPL28 ZNF574 ZNF473 LCOR SDHAF1 SYNJ1 NENF CHRNE PUF60 RARB SCAF8 EEA1 MGAT3 SMG6 ENTREP2 LBX1 SCAND2P
TEF PIWIL2 SLC6A9 ESS2 EBAG9 ETV3 BMP8B CNDP2 LFNG CAPN10 ORC5 OPRD1 NHLH2 URB1 QPCTL TAF6L TEX15 JPH2 LHX5 INTS15 OR2B2 ZNF225 DOK2 ZNF749 RPN1
TRIO FKRP CNNM1 VHL PDE6H AGMAT KCNJ4 IFNGR1 OR7C1 IFNA2 ZNF35 GABRR2 KIR2DL1 PKNOX1 OR7A10 VWA8 POU3F3 IL21 GSC2 IL5RA CLCF1 EFNA2 PRKCG CD5 CROCCP3
CDK13 LOC100130741 ZNF234 MYO7B FZD9 RTEL1 BRPF1 SLC25A42 PCDH11X FNDC8 BPNT1 MCF2 SOCS7 SCN2B GPR135 PRKN ZNF324 ADCY8 ZNF343 RXFP3 LOC257152 H1-1 MAPK4 CRHR1 SMAD5-AS1

Down-regulated or lower (300):
GPR157, SLC52A1, RHPN1-AS1, SLC22A7, SLC25A3, EIF2B5, IQSEC2, ACKR5, LRAT, ANKEF1, KIAA1654, HESX1, NF1, MAGEB4, PRAMEF12, INSRR, CPT1A, ZNF770, FBXW4P1, NPPA, RAPGEF3, RPL13A, H2AP, FAM30A, OR1F1,
CNTNAP3B, SLC6A16, PRKAA2, SPTBN5, PPARA, CHML, NONO, PICK1, STEAP1B, TAS2R14, PAOX, VAMP7, FETUB, TAS2R8, SPIN2A, CFAP70, NDUFAF5, AMELY, DIAPH2-AS1, CYB561, ZNF839, ZXDB, LGALSL, MAPK8, LRRC40,
MRPL20, LOC730227, RFX3, SLC35A2, BTNL2, GPATCH2L, ZNF355P, ABI2, ATN1, GJB1, IL9, RFC1, NR2E3, TMPRSS5, STYK1, CCDC82, PCDHGA10, TAAR3P, IFNA10, CIITA, PPP2R1B, TEX13B, B4GALT6, OR7C2, PMS2P2,
HLA-DOA, STRN, PHAF1, FLJ11292, HOXA2, GP6, CYLC1, PPIA, PACC1, ATAT1, DRD5, HAP1, RBPJL, LOC57399, CRYGC, CTAGE1, LOC100508797, B4GALT7, ATF7IP, KIF25, GSTT4, GSTCD, ZNF484, HCN4, PART1,
MPL, AOC4P, MTMR10, PCYT1A, KCNH1, SPDEF, RPS3A, LOC100131510, SUMO4, MTMR8, KCNA10, ULBP1, TBXT, OR12D2, SLC48A1, HCFC1, ZC3H7B, GJB4, MAP6D1, ADRB1, NPHP1, DOCK6, ZNF286A, HOXC11, HIF1AN,
PDX1, PCDH11Y, ALOXE3, SLC19A4P, CST8, HLA-DRB4, IL9R, MAGEA11, NUDT7, SLC23A2, CCDC7, KRT19, GPR32, SLCO5A1, FBXO40, MS4A5, ACAP2, PBX2, UBE2A, PURG, PRKG2, LRRC37BP1, RAN, OR10H1, PHC3,
SLC2A11, RPL18, YWHAH-AS1, MEPE, PRAMEF10, LMAN1L, PDE6B, SCUBE3, FOXI1, MAP3K12, ST13, NKX6-1, SYDE1, ZBED4, CTDSPL, TBX6, MAG, GPR45, EXOC6B, OR1E1, PRKACA, RBP3, RRN3P1, CBX8, TEX41,
RC3H2, TEX12, APBB2, SREBF2, DAB1, LOC400084, CLUL1, MINDY2, PPIAL4A, CIB2, GPLD1, RASGRF1, TRPM8, GP5, SLC18A1, SENP2, GABRG3, CNGB3, MAML3, DOCK9, FRMD8, FAM13C, TRPM6, CNTN5, ADAM20,
F11, CHRNA6, NOS1, KLHL25, HUWE1, TRIM3, PAPOLB, HOXA3, CEND1, OPRK1, TUBA1C, GUCA1B, CATR1, MFN1, FEZ2, NAGA, STAG3L1, TRMT9B, OR3A2, CACNG5, MAGEA1, MYT1, MBNL1, GCGR, RAB1A,
MAGEA10, MRE11, YWHAQ, HECW1, MMP24, SKAP1, PAFAH1B2, TREX2, MYH15, INCENP, ONECUT1, GBX2, ATG10, DIPK2B, INSL5, ARMC7, KIR2DL4, DLG1, POU6F2, RND2, FAM66D, PHLDB1, CHRNB3, XIST, AKR1D1,
OR7E24, CYP2D6, FLJ20712, GOLGA2P5, OR2B6, XRCC6, PTPRJ, FGF23, GTF3A, NXT2, RBMY2FP, LOC51145, IMPG2, SOX10, AOC2, FAM182B, RGS11, ATXN3, ADCY10, SNX29, DNAH9, CYTH4, HIPK3, LOC441601, GEMIN7,
BCL2, ART1, NOX3, PKD1L1-AS1, SYPL1, EDN3, HNRNPH1, INO80D, PPP1R3A, FRS2, KCNH6, RPL35A, KCNIP2, OR12D3, LOC145678, TCL6, ID2B, TCF12, DNM1, BRME1, IFNA16, BTF3P11, ACKR2, WRNIP1, ZBTB7A
